CPD002 MCF7 6H-escitalopram oxalate-10.0
Homo sapiens, Enrichr library LINCS L1000 Chem Pert

Set type: genes differentially expressed after treatment with a drug or compound
Resource: https://clue.io/

Up-regulated or higher (53):
ADCK2, ADCY2, ADD3, AGO3, AKAP3, AKAP4, AKR1C1, ALX3, AMOT, ARHGAP26, ARHGAP33, ARHGAP35, ATP5F1D, ATP9A, BDH2, BRWD1, CACNA1I, CALU, CD163, CDH6, CNOT3, CNOT8, CRYZ, CXXC1, DDX31,
DLG3, DTNB, EIF1, EIF5A, FAM234B, FGA, FPR1, HBB, HMOX1, ID3, ID4, IFI44L, IL15, IL27RA, ISG20, KLK13, LINC00339, MAPK13, MFNG, MIS18A, NOS3, NOX4, NOX5, PIK3R4, POM121L9P,
PRDX2, RAP1GAP, SYNRG

Down-regulated or lower (62):
ACAA2, ACSBG1, ADAM17, ADAP1, ADCY9, AGPAT1, AHSA1, ALG8, APRT, ARID4A, ATP6V0E1, ATP8B2, ATRX, BAG4, BAIAP2, BAP1, BMP5, BMP7, BNIP3, C6orf62, CALM1, CAPNS1, CBX8, CCDC15, CCHCR1,
CCKBR, CCNB2, CD4, CEP135, CLEC16A, COPZ1, CRB1, CUL5, CYP2C9, DCAF6, DHRS12, DPYSL3, DYRK1B, FAXDC2, FBXO9, G3BP1, HAT1, HDGFL3, HEMK1, HS3ST3A1, IL6ST, ISOC1, KHSRP, LMX1B, LOC100507009,
LSM14A, MAMLD1, MARS1, MTCL1, NR4A2, PPP2R3C, PTMA, PTPRF, PYGO1, RASA1, SLC25A13, TCTA
